5-Fluorouracil_SW 1271
Homo sapiens, Harmonizome dataset Tahoe Therapeutics Tahoe 100M Perturbation Atlas

5-Fluorouracil perturbation in SW 1271 cell line (Tahoe Therapeutics)

Set type: drug perturbation
Association: gene-drug perturbation associations by differential expression of gene following drug perturbation
Measurement: gene expression by RNA-seq

Increased expression (100):
TAF1D, TOP2A, TPX2, GOLGA4, HSP90AB1, HSP90B1, IARS1, ERRFI1, CALU, RPL4, SNX14, RPLP0, MINDY2, HSPA9, RAPGEF6, SET, AKAP10, TMEM263, SEC24A, H3-3B, MAP4K5, AP3B1, HSPA5, UBC, OGA,
URI1, ARIH1, KLHL24, HNRNPC, GOLT1B, SQSTM1, UBE2B, PTPN14, TOP1, MAP3K13, FAM168A, TAF7, SEC23A, IFRD1, FNIP1, LOC102724023, AKAP9, GPBP1, DNAJC5, VEZT, HIPK3, SETD5, ARL13B, TSC22D2, UBE2H,
G2E3, NF1, UBE3D, RAB1A, CKAP2, CSE1L, RBM25, PPP1R12A, OXR1, TM4SF1, WAC, USP47, HSP90AA1, DTNA, SLC2A3, ACSL3, MAP3K5, HBS1L, EPB41L2, SMURF2, YBX3, GGNBP2, BRD8, CEP70, MCTP1,
LRPPRC, SPAG9, KIF5B, TNRC6B, SERF2, ARHGAP26, HP1BP3, GADD45B, NXN, HNRNPA1, DLGAP5, FBXO34, SLTM, SMC4, PDXDC1, MEF2A, PPP1R12B, PPP4R3B, UBXN7, GOLGB1, KIAA1958, FAM114A1, SPTY2D1, STK38, PDE7A

Decreased expression (100):
TMSB10, FNDC3B, LOC112694756, PLOD2, CD44, NT5E, SMAD3, PRKCA, RIGI, NDRG1, ANKRD11, SDC4, DST, RAD51B, IGFBP3, KCNMA1, PITPNC1, MT2A, GBE1, ATXN1, PICALM, ZC3HAV1, ZBTB20, ANXA2, SCD,
POLR2A, PHLDB2, HMGA2, LDHA, SEMA4B, SLC25A37, SMYD3, DDX5, IMMP2L, MAP1B, MBD5, DNER, N4BP2L2, RNF213, SVIL, TPT1, PARD3, GNAQ, FMNL2, MAPKAP1, AHNAK, UACA, TBL1XR1, PALM2AKAP2, AKT3,
RICTOR, WWTR1, DLG1, ANGPTL4, DPYD, ASXL1, MTHFD1L, OASL, UBE2E2, SUN1, NALCN, DSCAM, MSN, TGFBR2, FLNB, KLHL5, LPP, IRAK2, ELL2, ASAP1, OSMR, IGF2BP2, RPL35, ITPR2, ANO6,
FBXL17, S100A10, CTNND1, YWHAE, MARCHF6, THSD4, CD55, BZW1, APPBP2, NFKBIZ, NCEH1, TANC2, FBXL2, RPL30, ANKRD28, ZFR, TBC1D8, DNAAF9, TUBB4B, LRRFIP1, ACTG1, IFIH1, CFDP1, SEMA3C, ITGB1
